DPH2
Homo sapiens, Harmonizome dataset CM4AI KOLF21J CRISPRi Gene Perturbation Atlas

DPH2 homolog (S. cerevisiae). This gene is one of two human genes similar to the yeast gene dph2. The yeast gene was identified by its ability to complement a diphthamide mutant strain, and thus probably functions in diphthamide biosynthesis. Diphthamide is a post-translationally modified histidine residue present in elongation factor 2 (EF2) that is the target of diphtheria toxin ADP-ribosylation. Two transcript variants encoding different isoforms have been found for this gene. [provided by RefSeq, Jul 2008] (NCBI Entrez Gene Database, 1802)

Set type: gene perturbation
Association: gene-gene perturbation associations by differential expression of gene A following perturbation of gene B
Measurement: gene expression by RNA-seq

Increased expression (194):
SPACA4, SYCP2, TMPRSS11A, FOLR1, NYAP2, LRRD1, CHRNG, ZNF492, SCG2, KBTBD13, ELAVL4, THPO, EDAR, NXPE1, PCDHB11, KLHL30, OAS2, ACOT1, ATP13A4, NPPB, OR52A5, THRSP, KCNE2, TCP11, LRRC63,
RFX6, TAS2R13, PRDM13, SPACA3, GPR22, GPR21, MAGEA9, TNNI2, CASP5, TCHH, RASSF10, AFM, OR10A4, GJB1, SYK, HSPB6, PRR18, RTL5, CARMIL3, PMIS2, LBHD2, TMEM275, CFAP65, STING1, OTOS,
CFAP141, CGB3, CIMIP7, THSD8, NOTCH2NLB, SPMIP3, H3C13, GNG5B, TENT5D, SPDYE9, ANO3, SAG, ASIC3, ZAR1L, HAL, FGFBP1, CACNG2, GSC, FOXI2, OR9H1, IL16, HNF1B, ASB4, FOXC1, TSPAN8,
OR52E5, GPR37L1, TBX10, SYT15, CSF3, SPATA31G1, CNTF, TTC16, WFDC10A, APOL3, LAMP3, CD8A, THEM6, SLC34A3, TGM2, ANXA1, ECM1, ASTL, MMP13, MLC1, MS4A7, KCNA6, CTF1, MUC5AC, GPR19,
NANOGNB, CDHR4, CALHM1, ENTPD8, WNT7B, VWA3A, ALOX15B, FUT6, PTPN20, GGN, GRM6, OSR1, FGF6, DDI1, FKBP1C, NR4A3, EOMES, NWD1, GOLGA8M, HES2, CHRNA10, PDK4, IL37, NPR2, RFPL1,
NLRP3, TAGAP, NEUROD1, LY96, PTHLH, NT5DC4, GDPD4, NR5A1, PRSS37, IP6K3, WNK4, CYP2D6, SLC13A5, PCDHGC3, CNGB3, SP140, MYL5, ABCC3, RPS19BP1, CCT5, ZNF428, MTMR9, QSOX1, BCL2L12, HNRNPC,
TOPBP1, NEFM, MRFAP1L1, EPB41L5, ADH4, ZBTB38, TEKT2, VXN, RAB3C, MLLT3, ABHD1, GPD2, ZNF227, NUDT4, GPS1, OSBP, CRISPLD1, TRIM34, PIRT, ATRNL1, ATG10, PRR3, TRIB3, RPAP1, RILP,
MME, RNPS1, DHX29, FBLIM1, DIPK1B, NFYB, CCNL2, FAM221B, DNAAF11, RAD54B, SEC24A, TRIM23, EPCAM, XRCC2, DBT, VAMP5, GOSR1, ERBB3, GEN1

Decreased expression (119):
DUSP10, AK8, CCDC38, ZMYND12, CDKN2A, AKR1B15, SOWAHC, HSD17B13, MLANA, PAPOLB, NOX1, TBCC, SCN3B, LRRC37B, PPBP, THSD1, REM2, RAMP1, OR2AG2, ISM2, SCTR, AGPAT4, PTPN7, TIGD2, SPEF1,
KLK11, SIGLEC10, CFAP90, PPP1R27, PCDHGA7, OR52N2, SLC2A2, MUSTN1, CLEC4D, PRSS23, FLT3LG, CRTC2, TMEM87B, WSB1, LIN52, SEMA3B, AMFR, GRAMD2A, CEP164, NMNAT2, TMEM167A, ZNF16, MVB12A, SUSD3, VANGL1,
FKBP2, UBXN10, TOGARAM2, INHBA, GABRB2, HEY2, EIF5A2, IMP4, PUS7L, TECPR2, ERVH48-1, PLD5, LSMEM2, LRRC7, TP53I13, CLN8, CASC3, RELB, ATG16L2, MLLT1, TSTD1, MPPED1, SIRT2, IL13RA1, UBR2,
SAT2, PTGR1, DNAJC3, FERRY3, RYR2, R3HCC1, ZNF444, RAB28, TGDS, ALG14, ADAM10, LRRTM1, SMIM38, APOL2, UBQLN2, HIPK2, SYNE4, XG, TMEM17, DNPEP, PHF1, MLLT10, RAB39B, LTA4H, BFSP1,
ABCB5, HPS4, UBE3D, CPSF7, MEPCE, FANCG, CDC42BPB, USPL1, HESX1, CACNG5, RECK, PXDC1, RASGRF1, ANGPT4, PCDH17, GDF5, CLK2, ZNF358, GTPBP10
